# GSE111247 0 V 7 TEMOZOLOMIDE HUMAN

Organism: Homo sapiens
Source: Enrichr library RummaGEO DrugPerturbations 2025
Set type: genes differentially expressed after treatment with a drug or compound
Resource: https://rummageo.com/

Up-regulated or higher (430):
DEPTOR PHACTR3 SETD7 PLXNC1 ZNF471 LPIN1 ERMAP LMBRD1 CYBRD1 ARHGEF3 FLRT3 GPR37 OLFM4 GNPDA1 SLC7A10 NBPF4 FAM8A1 SERINC3 SEMA5B ERCC6 LYSET WASHC2C DENND4C MTMR10 SFTPA2
SNX14 GABRG1 INSIG1 GOLPH3L IL17D KDELR3 TRPC1 KCP TMEM260 HOXB4 CERT1 CETN2 TK2 SYNRG STAT2 PCSK9 PIK3C2A ERP29 ARMCX3 FAT1 APOL1 ABHD6 DHRS7 NSUN4 SC5D
NATD1 FGF10 CREBL2 GPR107 EFHD1 SERF2 GID4 STXBP3 ORAI3 BTN2A2 SMARCA2 GRIN2B PPP1R3D OSBPL10 KIAA0232 MSANTD3 RSPH3 TMEM63A EEF1AKMT3 MCOLN3 RNF145 UBA7 ARHGAP24 HTR7 MAP1LC3A
P2RX1 PFKFB2 B3GNT9 CFAP418 KRABD2 SLC35E1 PARP4 SP100 ARMH1 PCP4L1 IL13RA1 NUCB2 SERINC5 LTAP1 FREM1 HMGCR FSTL5 TNFRSF21 OPHN1 AFF1 APOC1 NHLRC3 NDP IFT70A BDH2
NBDY ZNF318 PNPLA3 TMEM60 IGF2R SECISBP2L ERG28 VGLL4 WASHC2A TMEM87B TMEM243 DLEC1 TAPBP MANSC1 PLEKHH2 ADGRG1 PDK3 TMEM192 SLC41A2 ARHGAP12 SLC35H1 IGIP GOLGA2 DRC9 KANSL1L
SLU7 DNALI1 KIF13B BKGD RIGI SNRK ITPRIPL2 CADM3 PRPH2 SYNM LMO2 HMGCS1 TMC4 GNB5 RHOQ EPG5 SEC31A PLEKHF2 MSMO1 TPD52L1 PSD3 PALM DHX32 RASA4 ITGA2
RNF13 PNMA2 MUSK GFAP SLC12A6 HSD17B7 BSCL2 ZFYVE26 TMEM54 AGXT EPB41 PDCD4 TRIM2 CDRT4 SLC38A9 GOLGA3 DTX3 IFNGR2 DNAJC18 OPTN CCSER2 LEPROT GGPS1 RBM41 SUMF1
SMPDL3A PLPP3 APOC3 TBC1D19 MFSD1 ZSCAN18 ABHD4 RGS6 ZNF367 PHACTR4 CNOT10 ZNF345 CYP51A1 GPATCH2L SIRPB2 PLCD1 PRUNE2 TMEM59 INSRR CHRM3 MEIS3 HSDL1 PDP2 SPRY3 TP53INP2
TRIM56 MED31 SNX9 RNFT1 LRRC75B APOD TXNDC16 ABHD18 SLC39A8 IFI35 MTHFR SEPTIN12 SH3D19 RBM48 TP53INP1 TRANK1 PRKCSH SMIM10L2B GLMP ZNF774 ZNF488 IDI1 RBL2 DNAJB9 GPHRB
RIMS3 WDR45 SCD TPBG MATN2 NDST3 VPS13C TSTD1 MAGED4 FDPS GBA1 TCEAL6 TNFRSF14 SCGB1D1 HS1BP3 SLC30A7 RCBTB1 SLITRK6 INPP5F TLR6 PLEKHG4 MANBA FZD9 FGF20 QPCTL
SEC61A1 COPZ2 PHTF1 COPA TM9SF2 CFLAR PRXL2A CCDC125 PAPSS2 ATP6AP2 STXBP1 SEZ6L2 LPAR5 ATG13 RCAN2 ZNF10 WLS CALCOCO1 GPR155 RO60 MTURN PPP2R5A PIK3C3 ITM2C TMEM125
CNIH3 LGMN TTC3 ARX SMIM10L1 TSC22D3 PRKD2 ADAM17 PKDREJ ASAH1 FYB1 MLC1 PIK3IP1 HMG20A OSBP ETV1 CTNS ZNF436 FNDC4 PROS1 HPS3 SOCS1 DDIT4L GRIA1 ABHD17C
PDPR NBR1 ZMAT3 SHISA4 NEO1 MMP12 BCAS3 GM2A RAB22A ZNF674 C9orf72 MINDY1 ABHD2 PCYOX1 BST2 CLCNKA BUB1B-PAK6 TBCEL ORAI2 AGAP2 HEXA RABGAP1 BTN3A3 SKAP2 CREB5
ZFP28 EFCAB14 CRBN GCC2 SLC17A5 ACD OSBPL9 BAZ2B TMEM51 MOSPD2 NIBAN3 CD46 SLC2A10 CRYBA4 ZNF597 EGFL7 C16orf54 ICAM1 IGSF3 MAGED2 ZMYND8 CTSA GPAT2 METAP1 AZIN2
TLCD2 PNKD BNIP3L BIVM IFNGR1 EIF2AK3 TUT4 CTSL CTSO NPC2 RETREG3 DNASE2 PDIA5 MYO1E CABP5 FABP3 ITGA6 FRYL PLPP5 SWT1 ZNF510 ASXL3 GNS STS TACC2
SLC48A1 GALNS KLF11 TCEAL1 RAB29 PCMTD2 CD2AP MIMS2 F8 IGDCC4 SUSD6 DUSP3 DNAH7 PI4K2A SORCS1 RNF187 SERPINI1 WIPI1 SPIRE1 UNC13A ATP6V0E1 SNX33 DKK2 RAB31 HOXB3
SLC44A3 BPIFB2 SLC71A1 AGPAT4 ATP6V0D2 RNF215 RAB27B NCK1 SCAMP1 AIM2 PLEKHG1 CSTB GOLM2 SARAF MAP3K7CL SMAD9 GRIA4 NRCAM BTN3A2 CDH5 MFSD6 ZNF860 OLFM1 TIMM10B KDSR
ATP6V0A1 SYT14 TMEM35B ERCC5 NUPR1

Down-regulated or lower (422):
AANAT, ABCF1, ABL1, ACOT7, ACTG1, ACTN4, ADA, AFAP1, AHCY, AHSA1, AJUBA, AKR1B1, ALX4, ALYREF, AMOTL2, ANKRD16, ANXA1, ANXA2, ANXA3, ARID1A, ARL4A, ARRDC4, ATP5F1B, ATP5MC1, ATP5MG,
AXL, BCAM, BIRC7, BRD1, BSG, BYSL, CABLES2, CAPN2, CASC3, CBX6, CCDC180, CCDC85C, CCN2, CCNI, CD300LB, CD320, CDC20, CDH13, CEBPA, CENPM, CEP85, CHD4, CHTOP, CLDN34, CLPTM1L,
CNN2, CNN3, COL18A1, COL7A1, COMT, COQ3, COX6C, CRLF1, CRYBA1, CTCF, CTIF, CTNNAL1, CYP21A2, DAPK1, DAZAP1, DCTPP1, DCXR, DDX39A, DDX39B, DDX51, DGCR8, DHODH, DHRS3, DHX15, DHX9,
DNAJC5, DNAJC6, DUS1L, DUT, EDN1, EEF1D, EEF1G, EEFSEC, EHD4, EIF2B5, EIF3B, EIF4A1, EIF4A3, EIF4G1, EIF4H, EIF5AL1, ELAVL1, EMC8, ENO1, ENO3, EPB41L2, EPS8, ERC2, ERCC2, EWSR1,
EZH2, EZR, FAF1, FAM111B, FAM120A, FASTKD4, FBL, FBN2, FKBP4, FLNB, FRMD3, FSCN1, FUBP1, FUNDC2, GAPDH, GDI1, GIMD1, GLIPR2, GLRB, GNB1, GPR39, GPR78, GPSM1, GREB1L, GRID2,
GRK2, GRK6, GRPEL1, GRWD1, H3-3B, HAO1, HAUS8, HDGF, HIF1A, HMBS, HMGB2, HNMT, HNRNPA0, HNRNPA2B1, HNRNPAB, HNRNPC, HNRNPDL, HNRNPH1, HNRNPK, HNRNPL, HNRNPM, HNRNPR, HOGA1, HPD, HPSE,
HRAS, HSD17B10, HSP90AB1, IARS2, IGFBP6, IL1RAPL1, ILF2, ILF3, ILK, ILKAP, IMP4, IMPDH2, INHBB, IPO4, IPO5, ITSN1, KAT2A, KDM1A, KIAA0930, KIF22, KRT17, LAMB1, LARP1, LDHA, LDLR,
LHFPL3, LHFPL6, LIMCH1, LIMS4, LSM14A, LYL1, LYPD1, MAP3K14, MARCKS, MC2R, MCF2, MCM3, MCM7, MFAP5, MICAL3, MITF, MPPED2, MRPL11, MRPL12, MRPL24, MRPS2, MRTFA, MTA2, MTSS2, MUC13,
MUC6, MUS81, MYADM, MYCBP, MYH9, MYO19, NAA10, NAT10, NF2, NHP2, NMT2, NMU, NOC2L, NOL6, NOP14, NOP16, NOP56, NPR2, NSD2, NTF3, NXPE2, NXPH2, OPN3, OR2L3, PABPC4,
PABPN1, PAWR, PDE7A, PDGFB, PDGFC, PDLIM1, PDRG1, PDSS1, PDZRN4, PFKP, PFN1, PGAM4, PGAM5, PGK1, PHB1, PHB2, PHC2, PHF19, PHF8, PIF1, PIMREG, PITRM1, PKM, PLK1, PLP2,
PM20D2, PMEPA1, PMF1-BGLAP, POLR1D, POLR1G, PPAN-P2RY11, PPARD, PPIA, PPIF, PPM1B, PPM1G, PPME1, PPP1CC, PPP1R14B, PPP2CA, PPP3CA, PPP4R1, PPRC1, PRDX1, PRELID1, PRKAG2, PRMT1, PRMT5, PRPF8, PRSS3,
PSMA7, PSMD2, PTMA, PTPRQ, PTTG1IP, PUS1, PYGL, RACK1, RAN, RANBP1, RAPGEFL1, RBM17, RBM19, RBM3, RBM8A, RBPMS, RCC1, RCL1, RNASE3, RNPS1, ROBO2, RPL10A, RPL13A, RPL15, RPL18,
RPL19, RPL21, RPL27A, RPL3, RPL35, RPL41, RPL8, RPLP1, RPLP2, RPS14, RPS16, RPS19, RPS2, RPS20, RPS21, RPS5, RPS7, RPSA, RPUSD4, RRP1B, RRP8, RRS1, RSRC2, RUVBL1, RUVBL2,
RYR3, S100A10, SAPCD2, SCCPDH, SERBP1, SFPQ, SH2D6, SLC25A3, SLC25A5, SLC2A1, SLC35F2, SLC4A8, SLFNL1, SMARCD1, SMIM29, SMPD4, SMTN, SNAPC1, SNRPF, SPANXA2, SPIN4, SRF, SRI, SRMS, SRRT,
SRSF1, SRSF10, SRSF2, SRSF3, SRSF4, SRSF5, STARD7, STIP1, SULF2, TAGLN2, TBC1D26, TCOF1, TGFB1I1, THOP1, TIPE1, TKT, TLN1, TMPRSS4, TNFRSF12A, TNRC6C, TOMM40, TPI1, TRA2A, TRA2B, TRAM2,
TRAP1, TRIM28, TRMT44, TRMU, TUBA1B, TUBA1C, TUBB2A, TUBB4B, TUBB6, TUBGCP4, TUFM, TXK, TXNRD1, TXNRD2, UBE2C, UBE2D2, UBE2I, UBE2S, UBE3C, UBIAD1, UNG, UQCRC1, URB1, URB2, USP1,
USP48, USP7, UTP4, VAPA, VARS1, VARS2, VAV2, VCL, VDAC1, VDAC2, VIM, VPS72, VSIR, WDR1, WDR33, WDR45B, WDR46, WDR5, YBX1, ZNF207, ZNF692, ZYX

Study: GSE111247
